# ORAI3

Organism: Homo sapiens
Source: Harmonizome dataset LINCS L1000 CMAP CRISPR Knockout Consensus Signatures
Set type: gene perturbation
Association: gene-gene associations by differential expression of gene A following perturbation of gene B
Measurement: gene expression by L1000 assay

ORAI calcium release-activated calcium modulator 3.  (NCBI Entrez Gene Database, 93129)

Increased expression (250):
CHP1, MT1F, CA2, MT1E, SORD, FABP1, DNAJA3, ID1, MT1G, MT1M, ADIRF, BASP1, TNFSF10, MT1HL1, MT1H, STOM, DCXR, EFEMP1, ADI1, MT1X, GLUD1, AQP3, CXCL14, MEF2C, SLC6A8,
ALDH6A1, COQ8A, RB1, AKR1C3, HHEX, TSPAN7, GJA1, CDCA4, SLC39A14, CLC, ARNT2, FGFR3, MXI1, SLC25A15, GINS1, CETN2, PBLD, BLTP2, GLUD2, TNNT1, CTNNAL1, PTGER4, RNASE2, ID3, SGK1,
CSGALNACT1, PRAME, FAM171A1, NRCAM, SMAD6, ACKR3, OIP5, SEPHS1, SCD, DMD, OLFM4, ZEB1, PIP5K1B, GRB7, EIF2S1, LOX, PI3, BANK1, PCK1, CEP70, PRPF4, LGALS1, DEFA4, AKR7A2, APOC3,
SLC4A4, CHN1, IRS2, CHKB, TOMM20, MS4A3, MT2A, SPOCK1, NGRN, LRP4, GFAP, SERPINE2, CES1, FASN, PDZD8, CIB1, NDRG3, SERPINI1, FKBP4, SLC22A4, WNT5A, FZD5, DLEU1, CPS1, H2AZ2,
LMO2, NQO1, SLC24A3, NFIB, SLC16A1, MYBPC1, ANOS1, GPM6A, TMT1A, SLC26A3, PCGF2, SHLD2, NNMT, SEMA6A, SLC47A1, TSNAX, LPAR6, ENTPD1, P3H2, ZNF395, APOM, AGT, GPM6B, NR2F1, IGFBP5,
RPA3, COL4A5, TBX3, WBP1L, S100P, FLOT2, CENPX, APOC2, CRIP2, CSRP3, ZBTB35, MCCC2, PLPBP, SEH1L, PAH, ACP3, RANBP1, TYRP1, RAMP3, NR1H4, NPR3, ADH1C, PRG2, GBA3, GRIA2,
ID4, HAT1, MTTP, DIO2, PSME1, SLC25A14, MEIS2, DAZAP2, GCAT, RLIG1, GAD1, PBX1, JADE1, BIRC5, PAK2, AVPI1, RPIA, DHTKD1, DERA, LOXL2, MDFIC, NAAA, RAB4A, UGT2B28, CYFIP1,
ASB13, EIF5A, TAL1, FABP7, DNAJC6, PID1, ABCC4, POLE2, TBXA2R, LRIG1, LEPR, RPS6KA5, SRSF6, GYG1, ITIH2, CCNB1, PRKCQ, CNN3, A1CF, PDE2A, AQP4, COL15A1, IMPA1, APOB, MRTFB,
KLF11, DLX2, OSMR, WFDC1, UBE2C, DSCC1, GAP43, THBD, ELOVL5, KIF20A, FERMT2, CYBRD1, IRAK3, ASH2L, BPI, NUSAP1, TTLL12, CD40, FTO, GATA2, CEP43, ATP6V0E2, ZIC1, SUB1, CST3,
TDP1, EMID1, PRPS1, PRSS21, RHOB, C3, UGT2B17, DLK1, SRGN, TESK1, NELL2, PRIM1, YTHDF1, NMB, SIK1, XRCC6, GGH, NXT1, WWTR1, SNCAIP, LCMT2, AQP1, PRKD3, PRKAR2A, ACSF2

Decreased expression (250):
ATF3, MBL2, STK10, INHBA, KLF6, CHAC1, TTC39A, NFKBIE, KRT19, SPINK1, HSPA1A, PERP, ALDH1A1, CXCL8, ANKRD11, AGR2, PLAAT3, STK26, HMOX1, HSPA6, GADD45A, INAVA, MX1, PDZK1IP1, TSPAN8,
GPR137B, SIRT3, ADGRG2, PPP1R15A, PELI1, LRPAP1, RBM47, CALCA, PDGFRL, DIPK1A, IER5, OAS1, MUC5B, KLK10, MFAP5, KLK11, QPCT, TUBB2B, IFI27, KDM6A, PLXNC1, SPON2, PMAIP1, TNFRSF21, THBS2,
GALNT3, CLDN4, MGLL, KLK5, LPIN1, TUBB2A, CD163, TNFAIP3, DHRS2, ISG15, APOD, DUSP2, TSPYL5, PTPN13, RNASE1, FRS2, MYRF, LSP1, CRABP2, SEL1L3, USP47, GPNMB, PEG3, RABAC1, COL9A3,
TFPI2, JAK1, KRT18, CITED1, EGR1, BHLHE41, LAMB1, G0S2, UBE2L6, OPN3, KLF10, FILIP1L, ADM, TNFAIP6, SPATS2L, EPB41L3, N4BP1, TCN1, ESRP1, TIPARP, GLS, LRRFIP1, RRAGD, MYO6, HOXC6,
SULT1C2, PHLDA2, MMP19, CMAHP, ST14, IFRD1, RAB11FIP1, H2AC6, MXRA5, DDIT3, LY96, IFI44L, CEL, AZIN1, CDKN1A, TMEM176B, OGA, TLCD3A, LIF, TRIM22, UPP1, KRT23, MTUS1, OXTR, CHD4,
FN1, TNFRSF10B, OAS3, ASPH, SC5D, CCL18, CELF2, BEX4, EML3, TFF1, GALNT12, FMOD, ATP10B, KDM5A, MED13, KCTD5, LCN2, LYPD1, CYB5R2, REC8, S100A11, CYTIP, PROM1, EPCAM, TESC,
CTSZ, CD52, ASNS, IL1B, GSTP1, HS3ST2, PRKCB, LHFPL2, GAS6, GAB2, GRN, LAD1, CDH11, TIMP2, ARHGEF2, UBR5, MVP, OAS2, PCNA, H2BC12, CST1, WT1, DUSP4, ZNF706, LGALS4,
ELF5, ANO1, RHBDF1, LGALS8, MCM2, SFRP4, SERPINE1, SELENOP, MCOLN1, FOSB, PTGIS, PLK3, FHL2, P4HA2, CILP, NEAT1, IFIH1, CUX1, AP5M1, SERPINB2, CD200, COMP, SRPX, CD8A, ACP5,
RAB25, SLC16A6, LCK, MAGED1, ANXA9, MIA, JMJD1C, NEU1, VPS4B, ATP5IF1, EIF5, CLTB, ZNF83, KDM6B, NR0B1, ANGPTL4, SRC, BSPRY, PEG10, CSTB, DSP, AREG, PPM1B, CD37, VTCN1,
COL16A1, GCNT3, TMEM135, SCGB1D2, GADD45B, STX3, RABGGTB, RALA, CXCL5, DAPK1, CDK17, IL6R, NAPG, YBX3, ACSL1, XIC, ATF7IP, RTCA, HSPB1, IL1A, NOL3, ZFP36, GDF15, DNAJB1, GATA6

Link: https://ncbi.nlm.nih.gov/gene/93129
